LJP008 HCC515 24H-(+)-JQ1-10
Homo sapiens, Enrichr library LINCS L1000 Chem Pert

Set type: genes differentially expressed after treatment with a drug or compound
Resource: https://clue.io/

Up-regulated or higher (80):
AAMDC, ADGRG2, ADIRF, AKR1C1, AKR1C2, AKR7A2, ASMTL, CCNG2, CIRBP, COL2A1, CPNE3, CRIP1, CSTB, CYB5R1, CYP4B1, DNAJC15, DNAJC6, DUOX2, DUSP10, DUSP6, EID1, EIF4G3, FABP4, FKBP1B, FZD7,
G6PD, GPX2, GSDMB, GSN, H1-2, H2AC6, H2BC12, H2BC12L, H2BC21, H2BC5, H2BC6, H2BC7, H2BC9, H3C10, H4C8, HLA-DQA1, ID1, IER5, IFI6, LAPTM4B, LGMN, LPIN1, LXN, MAP1LC3B, ME1,
MTSS1, NQO1, POLD4, PRAF2, PSAP, QPCT, RAB4A, RHOA, RTN3, SAT1, SCAND1, SLC25A3, SLC25A6, SOD1, SQSTM1, STXBP1, SULT1A1, TAX1BP3, TENT5A, TIPARP, TMEM50A, TPP1, TUBA1A, TXNRD1, UCHL1,
UCP2, USP9X, VAT1, VCL, WASHC4

Down-regulated or lower (73):
- AQP3 (aquaporin 3 (Gill blood group))
- AZGP1 (alpha-2-glycoprotein 1, zinc-binding)
- BDH1 (3-hydroxybutyrate dehydrogenase 1)
- BIRC5 (baculoviral IAP repeat containing 5)
- CALR (calreticulin)
- CASP7 (caspase 7)
- CCNA2 (cyclin A2)
- CCNB2 (cyclin B2)
- CDC25A (cell division cycle 25A)
- CDC6 (cell division cycle 6)
- CDK1 (cyclin dependent kinase 1)
- CDK4 (cyclin dependent kinase 4)
- COL4A1 (collagen type IV alpha 1 chain)
- CXCL14 (C-X-C motif chemokine ligand 14)
- DCK (deoxycytidine kinase)
- DLK1 (delta like non-canonical Notch ligand 1)
- DNAJC12 (DnaJ heat shock protein family (Hsp40) member C12)
- DTL (denticleless E3 ubiquitin protein ligase adapter)
- ELOVL2 (ELOVL fatty acid elongase 2)
- FEN1 (flap structure-specific endonuclease 1)
- FKBP11 (FKBP prolyl isomerase 11)
- GALNT3 (polypeptide N-acetylgalactosaminyltransferase 3)
- GBP1 (guanylate binding protein 1)
- GEMIN4 (gem nuclear organelle associated protein 4)
- GINS1 (GINS complex subunit 1)
- GINS2 (GINS complex subunit 2)
- HLA-DQA1 (major histocompatibility complex, class II, DQ alpha 1)
- HLA-DQB1 (major histocompatibility complex, class II, DQ beta 1)
- HOPX (HOP homeobox)
- HPGD (15-hydroxyprostaglandin dehydrogenase)
- IFI16 (interferon gamma inducible protein 16)
- IGHMBP2 (immunoglobulin mu DNA binding protein 2)
- IGL (immunoglobulin lambda locus)
- JADE2 (jade family PHD finger 2)
- LTF (lactotransferrin)
- MAPK13 (mitogen-activated protein kinase 13)
- MCM2 (minichromosome maintenance complex component 2)
- MCM3 (minichromosome maintenance complex component 3)
- MCM5 (minichromosome maintenance complex component 5)
- MCM6 (minichromosome maintenance complex component 6)
- MCM7 (minichromosome maintenance complex component 7)
- MELK (maternal embryonic leucine zipper kinase)
- MYC (MYC proto-oncogene, bHLH transcription factor)
- NIBAN1 (niban apoptosis regulator 1)
- NMI (N-myc and STAT interactor)
- NREP (neuronal regeneration related protein)
- P3H2 (prolyl 3-hydroxylase 2)
- PAICS (phosphoribosylaminoimidazole carboxylase and phosphoribosylaminoimidazolesuccinocarboxamide synthase)
- PBK (PDZ binding kinase)
- PCLAF (PCNA clamp associated factor)
- PCNA (proliferating cell nuclear antigen)
- PLAC8 (placenta associated 8)
- POLE2 (DNA polymerase epsilon 2, accessory subunit)
- PYCR1 (pyrroline-5-carboxylate reductase 1)
- RAD51AP1 (RAD51 associated protein 1)
- RFC3 (replication factor C subunit 3)
- RNASEH2A (ribonuclease H2 subunit A)
- RRM2 (ribonucleotide reductase regulatory subunit M2)
- SERPINB2 (serpin family B member 2)
- SHB (SH2 domain containing adaptor protein B)
- SLC29A1 (solute carrier family 29 member 1 (Augustine blood group))
- SORL1 (sortilin related receptor 1)
- SPRY2 (sprouty RTK signaling antagonist 2)
- SUV39H1 (SUV39H1 histone lysine methyltransferase)
- TFDP1 (transcription factor Dp-1)
- TMEM97 (transmembrane protein 97)
- TNC (tenascin C)
- TOP2A (DNA topoisomerase II alpha)
- TPM4 (tropomyosin 4)
- TRIM14 (tripartite motif containing 14)
- TYMS (thymidylate synthetase)
- VCAN (versican)
- ZWINT (ZW10 interacting kinetochore protein)
